Organism: Homo sapiens
Source: Enrichr library RNAseq Automatic GEO Signatures Human
Set type: genes differentially expressed between conditions of a GEO RNA-seq study

Up-regulated or higher (250):
CYP2C18, TRIAP1, TMTC1, FAM171B, ITM2A, STOX1, NWD2, DAPK1, UPK1B, FLG, LIPA, IRS1, HEG1, NACC2, SESN3, TRMT10C, RP11-611O2.3, COL3A1, SCNN1A, NFATC2, CLDN1, SAMTOR, ARHGEF4, ABCC2, SPRR1B,
PLA2G4E, EEF1A2, ITGB6, ATOSA, PLA2G4A, SPAG1, CCDC47, TENT5A, CROT, RPTN, VSNL1, PLEKHA7, FAT4, KRT1, SPRR2E, POLH, RAB30, OR10Y1P, CDSN, LRATD1, NEFM, TASOR2, CXCL14, SALL4, SPRTN,
PDCD4, AKR1C3, TIGAR, IGSF3, TFRC, CA2, SLC39A6, SPOCK1, NDST1, LAMB4, MT-ATP8, SPRR4, SLC25A13, PLXDC2, KRT4, REEP1, CDH16, ARC, BPIFC, DNAJB4, KRT10, ZNF692, FABP5, SFRP1, AHDC1,
PRRG4, MDM2, PRR9, PAXBP1, AMOT, PI3, ANKRD52, SOX6, CLN8, MAT2A, TMT1A, LGALS7B, SP110, GLTP, ATP1B3, SCN2A, LY6D, S100A7, FAT1, ZMAT3, EPPK1, IFNK, CMKLR2, TGFB2, HSPA1B,
MFSD1, SLC36A1, CAVIN2, NCCRP1, TCN1, SLC1A3, NOCT, YOD1, HSPA1A, FLG2, CHORDC1, ABCA12, NCF2, RRM2B, DTX4, SPRR1A, MAB21L4, TIMP3, EPGN, ROR1, RP2, SLC6A2, SLC35D1, SWAP70, SCD5,
ADGRL2, FAM13B, CLP1, KLK6, DIDO1, CRABP2, ZHX1, IGFL3, TNNI2, MITF, TGFBR1, DSC1, UPK3BL1, STEAP4, UMPS, KLK7, IL36RN, AOPEP, ACSL1, MYL9, KRT24, KBTBD8, OLR1, DRAM1, KRTDAP,
MOB3B, EXPH5, DSG1, EPHA4, MYLK, HERC2P2, DNAJA1, CPA4, CCDC117, GASK1B, PFKFB4, SLC6A15, DDX3X, ENTPD7, SLC27A2, GPNMB, UGT1A6, FLNC, IL12RB2, TUBA4A, HSPA8, ADGRF4, SPINK6, TNFRSF10D, MYO3B,
SYT14, CC2D2A, NKRF, CASP14, PLK2, CLCA4, LRRK1, EML5, SLC22A23, NOTCH3, SDR9C7, NEFL, GABRP, PTGES, LIMCH1, HERC2P3, ZFTA, CALML5, FAT2, SBSN, PRR14L, KLK13, FASTKD5, OTUD1, CT62,
PIAS1, ASPRV1, PRXL2A, CYFIP2, KITLG, KRT13, INPPL1, PROS1, ATP6V0A1, TP53INP1, IVL, MGAM, RRAGC, SEMA3E, SLC26A2, IL6R, GCLC, ABLIM1, BPGM, PTPRK, PNRC1, CYSRT1, RP13-104F24.1, MID1, TDG,
YTHDF2, SERPINB13, IL18, TAF13, TM7SF3, NEBL, HSPB8, FZD5, MPZL3, SUGCT, HSPH1, PLCXD2, DIXDC1, LY6G6C, SLC7A6, UCN2, BBOX1, TOB1, CIPC, RASSF10, THRB, MYLIP, ABCG2, MGARP, KRT80

Down-regulated or lower (250):
ABCC3 ABR AC004231.7 AC079781.5 ACAD11 ADAM8 ADAMTS6 ADM2 ALDH1L2 ANO1 ANPEP ANTXR2 ANXA2 ANXA6 APLP2 AREG ARHGEF2 ARRDC3 ASNS ATF3 ATF4 AXL B4GALT1 BACC1 BIRC3
BLTP3A C1QTNF1 C3 CALR CARS1 CAVIN3 CCDC71L CD274 CDH3 CDH4 CEBPG CEP120 CH17-472G23.4 CHAC1 CIDEA CIT COL13A1 COL17A1 COL22A1 CRYL1 CTH CTNNBIP1 CXCL11 CYB5R2 DDIT3
DDIT4 DHX58 DLC1 DSCAM ECE1 ECHDC3 EGR1 EIF4EBP1 EIF5 ERCC1 ERRFI1 ETS1 ETV4 FAHD2B FAM107B FAM167A FKBP9P1 FMNL3 FNDC4 FOXA2 FOXQ1 FXYD5 G0S2 GARS1 GJB2
GPR176 GPT2 GRB10 GRPEL2 GTPBP1 H1-2 H1-3 H1-4 H1-5 H2AC11 H2AC12 H2AC13 H2AC14 H2AC16 H2AC17 H2AC19 H2AC21 H2AC4 H2AC6 H2AC7 H2AC8 H2BC10 H2BC11 H2BC13 H2BC14
H2BC15 H2BC17 H2BC18 H2BC21 H2BC4 H2BC6 H2BC7 H2BC8 H3C1 H3C10 H3C11 H3C12 H3C13 H3C14 H3C15 H3C2 H3C3 H3C6 H3C7 H3C8 H4C11 H4C14 H4C2 H4C3 H4C5
H4C6 H4C9 H6PD HBEGF HEPHL1 HERPUD1 HLA-A HLA-B HMGA1 HSP90B1 HSPA13 IDH2 IGF2BP2 IL1A INHBA INSYN2B ITGB4 JAK3 KDM7A KIF21B KLF7 KRT18 KRT8 LAMA3 LAMB3
LAMC2 LGALS1 LGMN LHPP LINC02693 LINC03040 LMO4 LOC102724560 LPXN LRRC8A MAFF MARS1 MGLL MMP1 MMP10 MMP14 MMP9 MOK MTHFD2 MYO1D MYZAP NHSL1 NIBAN1 NOS1 NPAS2
NRP2 NTM NUCB1 ODC1 ODF2 OPLAH OS9 P4HB PCED1B PCK2 PCSK9 PDIA3 PDIA4 PEX5L PFKL PHGDH PITPNM3 PLAT PLAU PLAUR PLEK2 POLR3GL POU2F2 PRDM1 PRDM8
PSAT1 PYCR1 PYGB RELB RNPEPL1 RP1-34B20.21 RPS6KA2 RRAS SEMA4F SERPINE2 SHMT2 SLC1A5 SLC2A3 SLC2A4RG SLC43A1 SLC7A11 SLC8A1 SLFN5 SMARCD1 SOCS2 SPATA20 SPATS2 SQOR ST3GAL3 ST6GALNAC2
STC2 STX16-NPEPL1 SUMF2 SYNE3 TGFA TMSB10 TNFAIP3 TNFRSF6B TNIP1 TRIB3 TUBE1 TXNDC5 TXNIP UPP1 VEGFA VIM VLDLR XBP1 XDH ZBED3 ZC3H12A ZC3H6 ZMAT2 ZNF560 ZNF773

Gene set: Factors Jointly Regulate Epidermal GSE114529 2
Study: GSE114529
